Organism: Homo sapiens
Source: Enrichr library LINCS L1000 Chem Pert
Set type: genes differentially expressed after treatment with a drug or compound
Resource: https://clue.io/

Up-regulated or higher (63):
COMT, FOXO4, GDF15, IFI6, ERBB2, NUPR1, TRAPPC6A, IFITM2, SRPX, RAB4A, LCN2, ZNF292, FZD2, POLD4, IFITM1, DDX3Y, RPS4Y1, ERBB3, HLA-E, ITPRID2, VIM, KDM5A, PLCB4, GPR137B, LEPR,
RAP1GAP, CD44, SCNN1A, MDK, NSG1, SEL1L3, PRAME, UCP2, PIK3IP1, PSMB8, SST, MVP, STK10, SRSF11, MATN2, PLAGL1, ISG15, ELAPOR1, DGLUCY, ASS1, PGLS, PBLD, IFI27, EDN1, TNFRSF10B,
TRIM22, REG1A, VAT1, MAGED2, LGALS3, TIMP1, RASSF2, TXNIP, LXN, IFITM3, ADIRF, CCDC92, FOXN3

Down-regulated or lower (41):
ALOX5AP, AREG, AURKA, BCL2A1, CCNA2, CDK1, CMAHP, COL5A1, CXCL13, CXCL9, CYCS, EFEMP1, EIF5, FAM107A, FKBP5, GEM, GLUL, HIGD1A, HLA-DQA1, HMGB2, HOPX, HPRT1, IGLL1, KIF20A, LTF,
MMP9, NIBAN1, NME1, ODC1, P2RX5, POU2AF1, RAD23B, RRM2, S100A12, S100A8, S100A9, TLK2, TUBB2A, VSNL1, XIST, YKT6

Gene list: LJP006 HT29 24H-GDC-0941-0.37
